Organism: Mus musculus
Source: Enrichr library TF Perturbations Followed by Expression
Set type: genes differentially expressed after knockdown, knockout, mutation or overexpression of the named gene
Resource: http://www.ncbi.nlm.nih.gov/geo/

Up-regulated or higher (247):
Pcsk1n, Gpr65, Il36a, Cd19, Ifna4, Adra2b, Tfpi2, Usp9y, Peak1, Tmem121, Naa80, Tmem71, Arf5, Pmf1, Xylt2, Dapk3, Cd79a, Cacng2, Vav1, Vtn, Mir425, Kcna5, Clcn6, Il15, Tgfb1,
Lgals7, Rgs20, Ncf4, Ucn2, Fpgs, Myo7b, Nr2f6, Atp6v1c2, Adarb2, Myo7a, Timp4, Cacnb1, Anxa4, Stxbp2, Id1, Fzd9, Zp3, NR1I4, H2aj, Nptx2, Mpst, Tmed8, Fpr2, Ybx2, Gckr,
Slc6a9, Atoh1, Tc2n, Cnih2, Sec14l2, Vax2, Dysf, Pde1c, Trim6, Hspbp1, Acsm1, Gdf9, Atp1a3, Zc3h12a, Apoc1, Pla2g2c, Lipf, Crybb2, Wfikkn1, Lrrc49, Crym, H2ac25, Il17rc, Fbln2, Ppp1r14a,
Batf, Slc35f4, Gbp6, Upb1, Ager, Psors1c2, Cidea, Krt75, Mcf2, Pcsk4, Dyrk1b, Slc23a3, Usp27x, Epor, Id3, Slc1a6, Slc25a42, Bambi, Apoh, Dpysl2, Cysltr1, Asgr2, DUSP13, Kcnab1, Nkg7,
Fcamr, Ptpn20, Vps72, Cox4i2, Lhx4, Slc15a2, Leng8, Guca2b, Rabac1, Masp2, Th, H3c4, Lce1f, Cyp26a1, Tkfc, Pcdhb2, Pcdh1, Camta2, Mad1l1, Dpysl4, Tas1r2, Mast1, Cbr3, Vars1, Hgfac,
Tbx2, Npy, Cmtm8, Cnbd2, Epm2aip1, Kazn, Ltc4s, Shkbp1, Cuzd1, Prg2, Setd7, Uts2r, Lpar3, Cdh22, Ier5l, Slc7a11, Btnl10, Fam110a, Mybpc3, Snai1, Ddx3y, Ino80b, Sytl3, Saxo4, Cpb1,
Klhl36, Prkcg, Pctp, Itgb4, Pls1, Galc, Pcdhb9, Oit3, Snx11, Dusp15, Pvalb, Tnfrsf13c, Lmo2, Tpgs1, Impdh1, Chst11, Tomm40, Lcat, Uty, Mtfp1, Ankrd33, Rph3a, Sh3gl3, Slc47a1, Ush1c,
Josd2, Dhrs2, Egr2, Nobox, Ms4a2, Fxyd7, Tulp1, Nhej1, Kdm5d, Mylip, Mrps12, Serpind1, H1f10, Lgals4, Meig1, Apln, Os9, Cck, Blnk, Ube2m, Phex, Gck, Fam181b, Stag3, Coch,
Pde6h, Tm4sf5, Gss, Foxj1, Adra2c, Hspa1l, Bco2, Cacng3, Pitx3, Tssk6, Optc, Zbtb12, H4c1, Atp6v1b1, Eaf2, Mbd3, Calb1, Nrg3, Krt4, Fam98c, Wnt16, Lingo1, Slc6a3, Abcb11, Palm,
Rprm, Tbx3, Bco1, Musk, Tubd1, Vwa8, Ppard, Aoah, Cdk6, Ptms, Klc2, Fbp1, Rel, Slc5a8, Gsdma, Pop4, Pigt, Chrna2, Nr1d1, Zbtb3, Nmnat3, Col2a1

Down-regulated or lower (194):
Aass Loricrin Abhd3 Acox2 Acox3 Adad1 Agr3 Ahr Aldh1a3 Angptl7 Ankrd48 Anxa13 Areg Arg1 Arhgap29 Asb14 Astn2 B3galt2 Bmpr1b Cacnb4 Carf Catsper2 Ccm2l Ccnb1ip1 Cd14 Cd163
Cd207 Cd55 Cd96 Cd99l2 Cdh17 Cenpe Cep250 Cfh Chic1 Chrdl2 Cldn16 Clec4d Cltrn Cnr2 Cntn4 Col9a1 Csf2ra CSN1S2BP Csn3 Cst6 Ctse Cylc1 Defa5 Deptor Derl3
Dixdc1 Dlc1 Dmrtb1 Dnajb13 Dnajc18 Dnajc5b Drd2 Eif2ak2 Enam Enpp4 Eqtn Erg Etv5 F11 Fancc Fgf23 Fgf7 Fmo4 Folh1 Fshb Gabrp Gad2 Gbgt1 Gdpd3 Gjd4
Glipr1 Gmfg Gng13 Gp5 Gsta1 H4c8 Hao1 Has3 Hebp1 Hesx1 Hjurp Hkdc1 Hormad1 Hoxb1 Hoxc8 Hoxd8 Hs6st2 Hspa1a Igfbp1 Il11 Il12a Il13ra2 Il18r1 Il18rap Inhbe
Irak1bp1 Jph1 Kcna7 Kcnj3 Kif5c Krt20 Krt32 Lbx1 Nrl Lct Lect2 Mapre1 Mmp20 Mov10l1 Moxd1 Mpo Ms4a1 Muc15 Mucl1 Myf5 Nanog Nebl Nmur1 Npy2r Nr2e3
Opn1sw OPRPN Orm2 Padi3 Pcdh15 Pcdh8 Pcdhb16 Pde6g Pip4k2b Pkhd1 Pkhd1l1 Plcg1 Plekhb1 Plppr4 Pmaip1 Polr3gl Pou3f2 Ppara Ppp3r1 Ptcra Ptgr3 Rab38 Rasa2 Reg3g Reg4
Rhbdl3 Rictor Rnf144b Rpl17 Rpp25 Rprd1b Rspo2 Sack1f Spic Sgtb Sh2d1a Sh3pxd2a Slamf7 Slamf8 Slc22a4 Slc2a2 Slc2a9 Slc34a2 Slc39a14 Smoc1 Sox7 Spp2 St3gal6 Steap1 Stk10
Synpr Tbata Tdo2 Tlr1 Tmem171 Tmem87a Tmigd1 Tnfrsf8 Tor4a Tsga13 Unc5c Upk3a Upk3b Usp18 Xist Xkr6 Xrn2 Zbtb37

Gene set: VAX2 KO MOUSE GSE19626 CREEDSID GENE 2369
Study: GSE19626
